Organism: Homo sapiens
Source: Enrichr library LINCS L1000 Chem Pert
Set type: genes differentially expressed after treatment with a drug or compound
Resource: https://clue.io/

Up-regulated or higher (169):
ZSCAN5A, CD4, UBQLN2, FAM174C, PDS5A, PCGF3, BCL7C, ZWINT, GRK6, NABP1, EPOR, TEDC2, PRX, COPS7B, ATM, CACNA1D, CREG1, MTERF3, ZSWIM1, ZNF816, CXCL3, C1QA, ADCYAP1, REX1BD, SYNRG,
DNAAF2, EI24, RAB3GAP2, MFF, CD58, FSHB, FBXL12, KCNF1, RASA1, CREM, DR1, ABCC8, ZNF813, ABR, ACKR4, ARID1A, ARSD, CMPK1, EEF1E1, EDA, CCNA1, COCH, CEP290, DUSP1, DCTD,
MAP3K4, ANKRA2, GNL3L, HFE, COL1A1, XRCC5, DNMT3L, AK2, KCND2, AMDHD2, NPY, CD3E, VWA7, CPNE3, NOP10, GPR107, KCNQ1, BMP2, MT1G, C1QB, GADD45A, CFH, BAP1, MPIG6B, AP1G2,
ENPP1, CCKBR, ANXA2, PNP, DCUN1D4, LFNG, NPEPL1, FBXO24, INPP4B, CAPRIN1, BMP15, ERBB2, DZIP1, MTMR7, WASHC3, COPS8, MAMLD1, PTPRO, CHMP4A, CHRD, CDV3, XBP1, NBR1, PTPRF, NUDCD3,
MEIS3P1, ADAMTS7, SLC17A7, LAMA3, TAF1A, ATXN2L, FYN, APOE, CRISP1, DENND5B, PLXND1, PPP6R1, PAGR1, UTP14A, CALCRL, RPA1, VCAM1, PRPSAP2, APBA1, CRYGC, DHRS12, ARHGAP11A, AP1S1, CCT6A, ALDH18A1,
CRYGB, TRIB3, CCNF, HOMER2, MAP2K2, KIF18B, CALU, AKR1C2, GNAQ, TMEM97, TAF7L, NCR3, ARL2BP, SYK, BRMS1, IGHA1, ARF3, BEST2, CDK13, ABCA5, BTN2A2, CCND2, REEP4, TLCD3A, TCP11L1,
GINS3, KDM4B, CDK10, ABCD3, VAPB, COPZ2, NPTN, FOXC2, CD44, RASSF8, LOC647070, DDX42, RASL12, DST, ADD3, SHB, KSR1, DENND2A, HIGD1B

Down-regulated or lower (179):
AASDHPPT, ABL2, ACO2, ACSBG1, ACTR2, ACVR1, ADAP1, ADCK2, ADD3, ADM, ADRA1A, AFF1, AHNAK, AIMP2, AKT3, ALX3, AMACR, AMIGO2, AMZ2, AP1M2, APOBEC3G, AQP1, ARHGAP25, ARHGAP28, ARHGAP32,
ARHGAP33, ARHGEF12, ARID4B, ARIH2, ARL2BP, ARL3, ASB4, ASXL2, ATP2A3, ATP6V1D, ATP8B2, ATP9A, ATRX, AURKA, B3GALT1, BAHCC1, BCKDK, BCLAF1, BECN1, BGN, BHLHE40, BICD2, BLTP1, BTG3, C1orf56,
C2CD2, CABIN1, CADM4, CALR, CALY, CAPZA2, CAPZB, CASP3, CCDC15, CCDC81, CCHCR1, CCL18, CCL5, CCT3, CCZ1, CD55, CDHR1, CDKN1C, CENPS, CEP135, CHD3, CHL1, CLDN7, CLEC4M, CNTFR,
COBLL1, COPB2, CRB1, CRISP3, CROCC, CRYBB1, CYP1A1, DBP, DCAF6, DCK, DDX3X, DHRS7B, DIAPH1, DIPK2B, DLEC1, DMAC2L, DNAH17, DNAI2, DNAJC4, DNASE1L1, DSP, DST, EHMT1, ELF5, ELK4,
ELP5, ENTPD1, EPS8, ERLIN1, EZR, FAM13A, FBN2, FCMR, FDFT1, FGA, FZD1, G3BP2, GABRR2, GAL, GAPDH, GAS2, GATA3, GHITM, GLOD4, GNPDA1, GTF2I, HADHA, HBB, HEBP1, HIKESHI,
HILPDA, HLA-DMA, HLF, HLTF, IFNA14, IL12A, IL16, IQSEC3, JMJD6, JPT2, KNG1, KNL1, LAMB4, LBR, LINC01565, LYRM1, MACF1, MAPKAPK2, MTCL1, MYBL2, MYO1F, NOX1, NPAS2, NPBWR2, NUDT21,
NUP133, OARD1, OGT, OXCT1, P2RY14, PMP22, POP4, PRDX6, PUM2, RBMX, RECK, RETREG1, RFNG, RRP8, SH3BP5, SMNDC1, STAT5B, TAF6, TARBP1, TCIM, TMA16, TMCO1, TMEM243, TMEM258, TNFRSF21,
TP53, TP53BP2, TRAPPC6A, TXNDC9

Gene list: CPC014 PC3 24H-ei-155-10.0
